BRD-K79090631_CGP-60474_HME1_24_h_3.33_um
Homo sapiens, Harmonizome dataset LINCS L1000 CMAP Signatures of Differentially Expressed Genes for Small Molecules

Set type: small molecule perturbation
Association: gene-small molecule associations by differential expression of gene following small molecule perturbation
Measurement: gene expression by L1000 assay

Increased expression (122):
- 1060P11.3
- ABCA1 (ATP binding cassette subfamily A member 1)
- ACKR3 (atypical chemokine receptor 3)
- ADA2 (adenosine deaminase 2)
- ADD3 (adducin 3)
- ALDH2 (aldehyde dehydrogenase 2 family member)
- ALDH5A1 (aldehyde dehydrogenase 5 family member A1)
- AMFR (autocrine motility factor receptor)
- ANKRD36B (ankyrin repeat domain 36B)
- APCS (amyloid P component, serum)
- AQP1 (aquaporin 1 (Colton blood group))
- ASRGL1 (asparaginase and isoaspartyl peptidase 1)
- ATP2B2 (ATPase plasma membrane Ca2+ transporting 2)
- BBLN (bublin coiled coil protein)
- BCL11A (BCL11 transcription factor A)
- CADM1 (cell adhesion molecule 1)
- CCL8 (C-C motif chemokine ligand 8)
- CD3E (CD3 epsilon subunit of T-cell receptor complex)
- CD4 (CD4 molecule)
- CD84 (CD84 molecule)
- CERS6 (ceramide synthase 6)
- CILP (cartilage intermediate layer protein)
- CLEC7A (C-type lectin domain containing 7A)
- CLU (clusterin)
- CNOT4 (CCR4-NOT transcription complex subunit 4)
- COL3A1 (collagen type III alpha 1 chain)
- CRP (C-reactive protein)
- CTSB (cathepsin B)
- CTSV (cathepsin V)
- CXCL10 (C-X-C motif chemokine ligand 10)
- DMXL2 (Dmx like 2)
- E2F2 (E2F transcription factor 2)
- EGR1 (early growth response 1)
- EIF5A (eukaryotic translation initiation factor 5A)
- EPHB2 (EPH receptor B2)
- EPHX1 (epoxide hydrolase 1)
- ERAP1 (endoplasmic reticulum aminopeptidase 1)
- ESR1 (estrogen receptor 1)
- FGL2 (fibrinogen like 2)
- FRY (FRY microtubule binding protein)
- GC (GC vitamin D binding protein)
- GGH (gamma-glutamyl hydrolase)
- GLT8D2 (glycosyltransferase 8 domain containing 2)
- GPNMB (glycoprotein nmb)
- GPX3 (glutathione peroxidase 3)
- GRB14 (growth factor receptor bound protein 14)
- GRN (granulin precursor)
- GUCY1A1 (guanylate cyclase 1 soluble subunit alpha 1)
- HRG (histidine rich glycoprotein)
- IDS (iduronate 2-sulfatase)
- IGFBP2 (insulin like growth factor binding protein 2)
- IGFBP3 (insulin like growth factor binding protein 3)
- IL17RB (interleukin 17 receptor B)
- IL1R1 (interleukin 1 receptor type 1)
- IQCK (IQ motif containing K)
- ITM2A (integral membrane protein 2A)
- KCNJ2 (potassium inwardly rectifying channel subfamily J member 2)
- KNG1 (kininogen 1)
- KRAS (KRas proto-oncogene, GTPase)
- LBP (lipopolysaccharide binding protein)
- LDHB (lactate dehydrogenase B)
- LEFTY1 (left-right determination factor 1)
- LGALS3 (galectin 3)
- LOC100505650
- LRRC17 (leucine rich repeat containing 17)
- LTBP1 (latent transforming growth factor beta binding protein 1)
- MAN1A1 (mannosidase alpha class 1A member 1)
- MATN2 (matrilin 2)
- MEF2C (myocyte enhancer factor 2C)
- MEIS1 (Meis homeobox 1)
- MFAP2 (microfibril associated protein 2)
- MLLT11 (MLLT11 transcription factor 7 cofactor)
- MMP12 (matrix metallopeptidase 12)
- MMP9 (matrix metallopeptidase 9)
- MXI1 (MAX interactor 1, dimerization protein)
- MYCN (MYCN proto-oncogene, bHLH transcription factor)
- NFAT5 (nuclear factor of activated T cells 5)
- NGRN (neugrin, neurite outgrowth associated)
- NUP210 (nucleoporin 210)
- OVGP1 (oviductal glycoprotein 1)
- PCBP2 (poly(rC) binding protein 2)
- PCK1 (phosphoenolpyruvate carboxykinase 1)
- PDE1A (phosphodiesterase 1A)
- PEX11A (peroxisomal biogenesis factor 11 alpha)
- PLAGL1 (PLAG1 like zinc finger 1)
- PLBD1 (phospholipase B domain containing 1)
- PLD3 (phospholipase D family member 3)
- PRKAR2B (protein kinase cAMP-dependent type II regulatory subunit beta)
- PTCH1 (patched 1)
- PTPRD (protein tyrosine phosphatase receptor type D)
- PTPRO (protein tyrosine phosphatase receptor type O)
- RBP1 (retinol binding protein 1)
- RGS5 (regulator of G protein signaling 5)
- RSAD2 (radical S-adenosyl methionine domain containing 2)
- SCD5 (stearoyl-CoA desaturase 5)
- SCGB2A1 (secretoglobin family 2A member 1)
- SELENOP (selenoprotein P)
- SERINC5 (serine incorporator 5)
- SERPINA5 (serpin family A member 5)
- SERPINF1 (serpin family F member 1)
- SFRP1 (secreted frizzled related protein 1)
- SFRP4 (secreted frizzled related protein 4)
- SH3BGRL (SH3 domain binding glutamate rich protein like)
- SH3GL3 (SH3 domain containing GRB2 like 3, endophilin A3)
- SLC26A2 (solute carrier family 26 member 2)
- SLC7A8 (solute carrier family 7 member 8)
- SOD2 (superoxide dismutase 2)
- SOX17 (SRY-box transcription factor 17)
- STC1 (stanniocalcin 1)
- STMN2 (stathmin 2)
- TCF4 (transcription factor 4)
- TCFL5 (transcription factor like 5)
- TMT1A (thiol methyltransferase 1A)
- TNFSF10 (TNF superfamily member 10)
- TPD52L1 (TPD52 like 1)
- TSPAN7 (tetraspanin 7)
- TUSC3 (tumor suppressor candidate 3)
- TYROBP (transmembrane immune signaling adaptor TYROBP)
- VNN1 (vanin 1)
- VTCN1 (V-set domain containing T cell activation inhibitor 1)
- XPNPEP1 (X-prolyl aminopeptidase 1)
- ZNF91 (zinc finger protein 91)

Decreased expression (73):
BUB3, FABP7, MYOF, TRIM29, EPHA2, DKK1, FCGBP, MCAM, HSPA8, SPINK1, LASP1, BLCAP, PMP22, KRT7, PUF60, ATMIN, DDIT4, TCN1, TIMM9, UBE2C, HOXC6, TACC2, UTP18, SYNCRIP, FOSL1,
TXLNA, TIPARP, PCNA, ZDHHC6, SERPINB5, IDI1, BAG3, UAP1, HPGD, CCNA2, SOX9, DLC1, SFN, NNMT, PNP, CAB39, PDGFA, TYMS, MALL, CDC20, LDLR, KRT14, TUBB3, GRWD1, TGFBR2,
CLTC, APEX1, RPS4Y1, PLK1, MYBPC1, KRT15, KPNA2, S100P, UPP1, PTX3, TOP2A, TRAM2, CDK1, TUBB6, INHBB, MKI67, TUBA4A, STIP1, ATP1B1, FHL2, TM4SF1, ITGA6, ACTN1
